Organism: Homo sapiens
Source: Harmonizome dataset Tahoe Therapeutics Tahoe 100M Perturbation Atlas
Set type: drug perturbation
Association: gene-drug perturbation associations by differential expression of gene following drug perturbation
Measurement: gene expression by RNA-seq

Increased expression (100):
- TPT1 (tumor protein, translationally-controlled 1)
- HLA-B (major histocompatibility complex, class I, B)
- RPS8 (ribosomal protein S8)
- PDE4D (phosphodiesterase 4D)
- NFATC2 (nuclear factor of activated T cells 2)
- CD44 (CD44 molecule (IN blood group))
- MT2A (metallothionein 2A)
- RPS12 (ribosomal protein S12)
- MTSS1 (MTSS I-BAR domain containing 1)
- HIVEP2 (HIVEP zinc finger 2)
- SMAD3 (SMAD family member 3)
- IFITM1 (interferon induced transmembrane protein 1)
- MBNL1 (muscleblind like splicing regulator 1)
- RPS13 (ribosomal protein S13)
- RPS3 (ribosomal protein S3)
- DOK5 (docking protein 5)
- RPLP2 (ribosomal protein lateral stalk subunit P2)
- B2M (beta-2-microglobulin)
- INTS6 (integrator complex subunit 6)
- FTH1 (ferritin heavy chain 1)
- ASPH (aspartate beta-hydroxylase)
- RPL37A (ribosomal protein L37a)
- EFNA5 (ephrin A5)
- IFI6 (interferon alpha inducible protein 6)
- SQSTM1 (sequestosome 1)
- RPL26 (ribosomal protein L26)
- RPL11 (ribosomal protein L11)
- SLC5A3 (solute carrier family 5 member 3)
- RPS25 (ribosomal protein S25)
- FNDC3B (fibronectin type III domain containing 3B)
- BCAR3 (BCAR3 adaptor protein, NSP family member)
- RALY (RALY heterogeneous nuclear ribonucleoprotein)
- ABTB2 (ankyrin repeat and BTB domain containing 2)
- SIK3 (SIK family kinase 3)
- MBNL2 (muscleblind like splicing regulator 2)
- NRIP1 (nuclear receptor interacting protein 1)
- MACF1 (microtubule actin crosslinking factor 1)
- TGM2 (transglutaminase 2)
- SULF2 (sulfatase 2)
- RPL37 (ribosomal protein L37)
- SEPTIN9 (septin 9)
- LMO7 (LIM domain 7)
- RPS2 (ribosomal protein S2)
- RPL35A (ribosomal protein L35a)
- IFI44L (interferon induced protein 44 like)
- PALM2AKAP2 (PALM2 and AKAP2 fusion)
- HSP90AA1 (heat shock protein 90 alpha family class A member 1)
- EXT1 (exostosin glycosyltransferase 1)
- GBE1 (1,4-alpha-glucan branching enzyme 1)
- MEGF6 (multiple EGF like domains 6)
- AKAP13 (A-kinase anchoring protein 13)
- RPL5 (ribosomal protein L5)
- MT1E (metallothionein 1E)
- RPL13A (ribosomal protein L13a)
- IFITM3 (interferon induced transmembrane protein 3)
- RFX2 (regulatory factor X2)
- NCOR2 (nuclear receptor corepressor 2)
- ST3GAL6 (ST3 beta-galactoside alpha-2,3-sialyltransferase 6)
- RPS27A (ribosomal protein S27a)
- AOPEP (aminopeptidase O (putative))
- RPS27 (ribosomal protein S27)
- RPS29 (ribosomal protein S29)
- ZSWIM6 (zinc finger SWIM-type containing 6)
- RAI14 (retinoic acid induced 14)
- RERE (arginine-glutamic acid dipeptide repeats)
- FOXP1 (forkhead box P1)
- RAD51B (RAD51 paralog B)
- KLF5 (KLF transcription factor 5)
- AGAP1 (ArfGAP with GTPase domain, ankyrin repeat and PH domain 1)
- RPL23 (ribosomal protein L23)
- KIAA1217 (KIAA1217)
- HSPA8 (heat shock protein family A (Hsp70) member 8)
- CYSTM1 (cysteine rich transmembrane module containing 1)
- TBC1D8 (TBC1 domain family member 8)
- SMYD3 (SET and MYND domain containing 3)
- BCR (BCR activator of RhoGEF and GTPase)
- RPS17 (ribosomal protein S17)
- HDAC9 (histone deacetylase 9)
- FAM107B (family with sequence similarity 107 member B)
- NAV2 (neuron navigator 2)
- EEF1G (eukaryotic translation elongation factor 1 gamma)
- EIF2AK2 (eukaryotic translation initiation factor 2 alpha kinase 2)
- ENO1 (enolase 1)
- ARHGAP21 (Rho GTPase activating protein 21)
- GAPDH (glyceraldehyde-3-phosphate dehydrogenase)
- IRAK2 (interleukin 1 receptor associated kinase 2)
- SLCO4A1 (solute carrier organic anion transporter family member 4A1)
- ZMIZ1 (zinc finger MIZ-type containing 1)
- RFX3 (regulatory factor X3)
- BACE2 (beta-secretase 2)
- MSN (moesin)
- RPS15 (ribosomal protein S15)
- PEAK1 (pseudopodium enriched atypical kinase 1)
- SEMA3C (semaphorin 3C)
- SH3PXD2A (SH3 and PX domains 2A)
- RPL9 (ribosomal protein L9)
- WWTR1 (WW domain containing transcription regulator 1)
- PCDH1 (protocadherin 1)
- ADAR (adenosine deaminase RNA specific)
- CEMIP (cell migration inducing hyaluronidase 1)

Decreased expression (100):
- FLNB (filamin B)
- TIMP3 (TIMP metallopeptidase inhibitor 3)
- HSPA5 (heat shock protein family A (Hsp70) member 5)
- PHLDB2 (pleckstrin homology like domain family B member 2)
- SULF1 (sulfatase 1)
- TRIO (trio Rho guanine nucleotide exchange factor)
- PTMA (prothymosin alpha)
- HSP90B1 (heat shock protein 90 beta family member 1)
- RBM39 (RNA binding motif protein 39)
- DPYD (dihydropyrimidine dehydrogenase)
- TMSB10 (thymosin beta 10)
- AHNAK (AHNAK nucleoprotein)
- KRT17 (keratin 17)
- ITGA6 (integrin subunit alpha 6)
- CD55 (CD55 molecule (Cromer blood group))
- ADAMTS6 (ADAM metallopeptidase with thrombospondin type 1 motif 6)
- DLG1 (discs large MAGUK scaffold protein 1)
- NDRG1 (N-myc downstream regulated 1)
- TMSB4X (thymosin beta 4 X-linked)
- ARFGEF2 (ARF guanine nucleotide exchange factor 2)
- KRT6A (keratin 6A)
- GARS1 (glycyl-tRNA synthetase 1)
- GOLGA4 (golgin A4)
- ITCH (itchy E3 ubiquitin protein ligase)
- CANX (calnexin)
- WASF2 (WASP family member 2)
- SEC31A (SEC31 homolog A, COPII component)
- ETS1 (ETS proto-oncogene 1, transcription factor)
- MINDY2 (MINDY lysine 48 deubiquitinase 2)
- PGK1 (phosphoglycerate kinase 1)
- NAMPT (nicotinamide phosphoribosyltransferase)
- LMAN1 (lectin, mannose binding 1)
- OGA (O-GlcNAcase)
- EMP1 (epithelial membrane protein 1)
- GNAS (GNAS complex locus)
- MORF4L2 (mortality factor 4 like 2)
- ADAMTS16 (ADAM metallopeptidase with thrombospondin type 1 motif 16)
- CLU (clusterin)
- ARL6IP1 (ARL6 interacting reticulophagy regulator 1)
- CAVIN1 (caveolae associated protein 1)
- H1-0 (H1.0 linker histone)
- PALLD (palladin, cytoskeletal associated protein)
- ITSN1 (intersectin 1)
- CAV1 (caveolin 1)
- SQLE (squalene epoxidase)
- LMNA (lamin A/C)
- COPB1 (coat protein complex I subunit beta 1)
- KDM3A (lysine demethylase 3A)
- HDLBP (high density lipoprotein binding protein)
- EZR (ezrin)
- IL1RAPL1 (interleukin 1 receptor accessory protein like 1)
- FUT8 (fucosyltransferase 8)
- FSCN1 (fascin actin-bundling protein 1)
- ITGBL1 (integrin subunit beta like 1)
- COPA (coat protein complex I subunit alpha)
- SRP54 (signal recognition particle 54)
- ITGB1 (integrin subunit beta 1)
- C4BPB (complement component 4 binding protein beta)
- ALCAM (activated leukocyte cell adhesion molecule)
- DOCK5 (dedicator of cytokinesis 5)
- NEK7 (NIMA related kinase 7)
- F3 (coagulation factor III, tissue factor)
- TAGLN2 (transgelin 2)
- TTC3 (tetratricopeptide repeat domain 3)
- GOLGA2 (golgin A2)
- TAX1BP1 (Tax1 binding protein 1)
- CALU (calumenin)
- ARHGAP29 (Rho GTPase activating protein 29)
- BZW1 (basic leucine zipper and W2 domains 1)
- IBTK (inhibitor of Bruton tyrosine kinase)
- YWHAZ (tyrosine 3-monooxygenase/tryptophan 5-monooxygenase activation protein zeta)
- BCL2L1 (BCL2 like 1)
- TRPC4AP (transient receptor potential cation channel subfamily C member 4 associated protein)
- GLG1 (golgi glycoprotein 1)
- NPEPPS (aminopeptidase puromycin sensitive)
- NRG1 (neuregulin 1)
- PIK3C2A (phosphatidylinositol-4-phosphate 3-kinase catalytic subunit type 2 alpha)
- MARCKS (myristoylated alanine rich protein kinase C substrate)
- ANLN (anillin, actin binding protein)
- IARS1 (isoleucyl-tRNA synthetase 1)
- S100A10 (S100 calcium binding protein A10)
- HM13 (histocompatibility minor 13)
- PKM (pyruvate kinase M1/2)
- CSNK1E (casein kinase 1 epsilon)
- SLCO1B3 (solute carrier organic anion transporter family member 1B3)
- ANKIB1 (ankyrin repeat and IBR domain containing 1)
- CAPZA1 (capping actin protein of muscle Z-line subunit alpha 1)
- DDX17 (DEAD-box helicase 17)
- ACBD3 (acyl-CoA binding domain containing 3)
- ZRANB2 (zinc finger RANBP2-type containing 2)
- COL17A1 (collagen type XVII alpha 1 chain)
- MYO10 (myosin X)
- TMEM263 (transmembrane protein 263)
- LIMA1 (LIM domain and actin binding 1)
- XPR1 (xenotropic and polytropic retrovirus receptor 1)
- COG5 (component of oligomeric golgi complex 5)
- SPAG9 (sperm associated antigen 9)
- SERINC3 (serine incorporator 3)
- ATP1B1 (ATPase Na+/K+ transporting subunit beta 1)
- KDM5B (lysine demethylase 5B)

Gene list: Lapatinib ditosylate_Hs 766T
Lapatinib ditosylate perturbation in Hs 766T cell line (Tahoe Therapeutics)
